# Bestatin_NCI-H2122

Organism: Homo sapiens
Source: Harmonizome dataset Tahoe Therapeutics Tahoe 100M Perturbation Atlas
Set type: drug perturbation
Association: gene-drug perturbation associations by differential expression of gene following drug perturbation
Measurement: gene expression by RNA-seq

Bestatin perturbation in NCI-H2122 cell line (Tahoe Therapeutics)

Increased expression (100):
- CEMIP (cell migration inducing hyaluronidase 1)
- WAC (WW domain containing adaptor with coiled-coil)
- YWHAZ (tyrosine 3-monooxygenase/tryptophan 5-monooxygenase activation protein zeta)
- ASAP1 (ArfGAP with SH3 domain, ankyrin repeat and PH domain 1)
- HIVEP2 (HIVEP zinc finger 2)
- TES (testin LIM domain protein)
- SUCO (SUN domain containing ossification factor)
- CTNND1 (catenin delta 1)
- NEDD4L (NEDD4 like E3 ubiquitin protein ligase)
- WDR45B (WD repeat domain 45B)
- ERBB4 (erb-b2 receptor tyrosine kinase 4)
- TMOD3 (tropomodulin 3)
- NUP58 (nucleoporin 58)
- TXNRD1 (thioredoxin reductase 1)
- ATXN1 (ataxin 1)
- LRCH1 (leucine rich repeats and calponin homology domain containing 1)
- AGAP1 (ArfGAP with GTPase domain, ankyrin repeat and PH domain 1)
- PRELID2 (PRELI domain containing 2)
- PPARD (peroxisome proliferator activated receptor delta)
- ACSL3 (acyl-CoA synthetase long chain family member 3)
- FMNL2 (formin like 2)
- EEF2 (eukaryotic translation elongation factor 2)
- GRB10 (growth factor receptor bound protein 10)
- CTNNA1 (catenin alpha 1)
- MORF4L2 (mortality factor 4 like 2)
- HDLBP (high density lipoprotein binding protein)
- PICALM (phosphatidylinositol binding clathrin assembly protein)
- ACTN1 (actinin alpha 1)
- CNOT2 (CCR4-NOT transcription complex subunit 2)
- SAR1A (secretion associated Ras related GTPase 1A)
- HSPA9 (heat shock protein family A (Hsp70) member 9)
- DENND5A (DENN domain containing 5A)
- PUM2 (pumilio RNA binding family member 2)
- TUFT1 (tuftelin 1)
- TJP1 (tight junction protein 1)
- GSK3B (glycogen synthase kinase 3 beta)
- EEF1A1 (eukaryotic translation elongation factor 1 alpha 1)
- KLF6 (KLF transcription factor 6)
- SOS1 (SOS Ras/Rac guanine nucleotide exchange factor 1)
- TENM3 (teneurin transmembrane protein 3)
- NEBL (nebulette)
- SNX9 (sorting nexin 9)
- ARHGAP29 (Rho GTPase activating protein 29)
- DDX39B (DExD-box helicase 39B)
- SFPQ (splicing factor proline and glutamine rich)
- UBA6 (ubiquitin like modifier activating enzyme 6)
- MATR3 (matrin 3)
- ERO1A (endoplasmic reticulum oxidoreductase 1 alpha)
- SNX14 (sorting nexin 14)
- CLTC (clathrin heavy chain)
- VMP1 (vacuole membrane protein 1)
- ABTB2 (ankyrin repeat and BTB domain containing 2)
- KIF5B (kinesin family member 5B)
- ARHGEF12 (Rho guanine nucleotide exchange factor 12)
- LCOR (ligand dependent nuclear receptor corepressor)
- AHNAK (AHNAK nucleoprotein)
- MXI1 (MAX interactor 1, dimerization protein)
- PAFAH1B1 (platelet activating factor acetylhydrolase 1b regulatory subunit 1)
- FXR1 (FMR1 autosomal homolog 1)
- SEPTIN7 (septin 7)
- ANKRD13C (ankyrin repeat domain 13C)
- KDM6A (lysine demethylase 6A)
- LPP (LIM domain containing preferred translocation partner in lipoma)
- AFDN (afadin, adherens junction formation factor)
- PRRC2C (proline rich coiled-coil 2C)
- NCKAP1 (NCK associated protein 1)
- RAB8B (RAB8B, member RAS oncogene family)
- ANKRD10 (ankyrin repeat domain 10)
- GATAD2B (GATA zinc finger domain containing 2B)
- BTAF1 (B-TFIID TATA-box binding protein associated factor 1)
- RBM26 (RNA binding motif protein 26)
- NEK7 (NIMA related kinase 7)
- ANLN (anillin, actin binding protein)
- MED13 (mediator complex subunit 13)
- MACF1 (microtubule actin crosslinking factor 1)
- MON2 (MON2 regulator of endosome-to-Golgi trafficking)
- RHEB (Ras homolog, mTORC1 binding)
- HSP90AB1 (heat shock protein 90 alpha family class B member 1)
- UBE2D3 (ubiquitin conjugating enzyme E2 D3)
- SREK1 (splicing regulatory glutamic acid and lysine rich protein 1)
- DNAJC5 (DnaJ heat shock protein family (Hsp40) member C5)
- LRBA (LPS responsive beige-like anchor protein)
- ZNF292 (zinc finger protein 292)
- ATF6 (activating transcription factor 6)
- RNF145 (ring finger protein 145)
- NOP58 (NOP58 ribonucleoprotein)
- MED13L (mediator complex subunit 13L)
- MKI67 (marker of proliferation Ki-67)
- LDHA (lactate dehydrogenase A)
- EPSTI1 (epithelial stromal interaction 1)
- SMG1 (SMG1 nonsense mediated mRNA decay associated PI3K related kinase)
- TAX1BP1 (Tax1 binding protein 1)
- ATP2A2 (ATPase sarcoplasmic/endoplasmic reticulum Ca2+ transporting 2)
- EZR (ezrin)
- FBXO11 (F-box protein 11)
- NT5C2 (5'-nucleotidase, cytosolic II)
- SQSTM1 (sequestosome 1)
- CNKSR3 (CNKSR family member 3)
- MIS18BP1 (MIS18 binding protein 1)
- AP1G1 (adaptor related protein complex 1 subunit gamma 1)

Decreased expression (100):
VIM, GAPDH, MT2A, FNDC3B, ZC3HAV1, PDE4D, NAP1L1, CD44, PTMA, ENO1, AK1, IGF2, TM4SF1, PLOD2, RIGI, TMSB10, FTL, MARCHF6, ZNF638, BNIP3, SEC31A, MDM2, ESYT2, BACE2, PRKCA,
CALU, HSP90B1, TMEM165, RPS21, RPS3, RPL19, METTL15, APP, NAMPT, KYNU, STAT1, CANX, JMJD1C, ELL2, HLA-B, ITGB1, OGA, IFIT2, ASPH, ARHGAP12, LAMB3, WDR7, NDRG1, TPI1, SERPINE1,
IFIT3, PLAUR, NME7, MCTP2, RPL34, RTN4, SP100, EHBP1, TMSB4X, DDX60, FMN1, SMYD3, RPLP0, UBE2O, SLC38A1, ZNFX1, UBE2H, RNF149, KANSL1, MAP4K4, B2M, USP34, MAST4, IMMP2L, MLLT3,
BRD2, ATOSA, MTDH, MXD1, S100A10, KTN1, AP3B1, ROBO2, HNRNPC, RPL35A, ERC1, SRP54, TEAD1, MAP3K2, AFAP1, TAF1D, NPTN, PTPN14, STAU1, NCOR1, PFKFB3, GLS2, LIMA1, PHLDB2, PKM
